Organism: Homo sapiens
Source: Enrichr library SysMyo Muscle Gene Sets
Set type: genes differentially expressed in disease samples or models against controls
Resource: http://sys-myo.rhcloud.com/

Up-regulated or higher (196):
HCLS1, SPARCL1, ATP10D, NID1, MKNK1, BACE2, FZD6, DMXL2, LIPA, LOXL2, CTHRC1, PLXDC1, COL4A2, ADGRL4, SFXN3, CD93, NAV1, PON2, LMBR1L, CCNY, CLDN5, SHFL, ASAP1, EFHC1, SEPTIN8,
ITM2A, MCF2L, TRAM2, RCBTB2, PKD2, ALOX5, CDR2, NLRP1, TM4SF18, MCTS1, BTNL9, CMTM6, PXDN, ELK3, NRBP2, STK10, ROBO4, TIMP1, DTX4, COL4A1, CYFIP1, PRXL2B, LGALS8, GNB1, ELOVL1,
LUM, GUCY1A2, MT-ND2, LASP1, ISOC1, CASP1, TNFSF10, ITGA1, ACSL5, LAMB1, PHF11, THBS4, LPAR6, CAPN6, GMFG, CFAP20, COL3A1, LYN, EDNRB, FRYL, TBC1D9, KIFC2, THY1, ADGRF5, COL1A1,
STOM, TCHP, SHANK3, S1PR1, TUBA1A, LXN, LAMA4, NID2, ALG13, SLC27A3, ABHD1, MRC2, CDK6, OGN, CYCS, NCF4, SH2B3, SASH1, GUSB, C1orf54, COL15A1, MYH9, IGF2, ARHGDIB, PPP1R16B,
COL6A3, NCOA7, CLK2, S100A16, LCP2, DDX5, DDX39A, A2M, PLS3, CAV1, FYN, SEL1L3, GNAI2, TDRD10, TCEAL9, CNPY4, MSX1, CAV2, ILK, JCAD, COL5A1, CD34, PDE2A, CAPN2, LHFPL6,
RHOJ, EFNA1, JAM2, CIDEB, PAG1, PDE8A, PGS1, SPARC, PECAM1, RFTN1, DIPK2B, DCHS1, HMCN1, GIT2, PLXND1, COL18A1, MYD88, PDGFRB, SMOC2, ICAM2, CDH5, MYO1B, GLT8D1, RBBP8, NRP1,
COPB1, STAB1, SULF2, PDCD10, SOX7, PLAGL1, MXRA5, TBCK, TSPAN18, IGFBP7, KDR, FCER1A, MICAL1, TAX1BP3, FAM43A, GNG11, TIPE1, RGS5, MYOF, FSCN1, IFT20, PEA15, PTTG1IP, MYH10, XAF1,
RUSC1, DNM3OS, NAGK, C17orf58, KCNJ8, PHACTR4, DEGS1, MARCKSL1, COL5A2, LAMC1, RASSF2, SOX4, MTCH1, NEURL1B, TRIM22, MGLL, APLNR, COLEC12, FAM171A1, SAMD9, COL1A2

Gene set: MGS663 Human vast lat 8wk exercised v control GSE27536
Study: GSE27536
